Organism: Homo sapiens
Source: Harmonizome dataset NIBR DRUG-seq U2OS MoA Box Gene Expression Profiles
Set type: drug perturbation
Association: gene-drug perturbation associations by differential expression of gene following drug perturbation
Measurement: gene expression by RNA-seq

Increased expression (9):
- ARHGEF39 (Rho guanine nucleotide exchange factor 39)
- MCM4 (minichromosome maintenance complex component 4)
- GAPDH (glyceraldehyde-3-phosphate dehydrogenase)
- TRIM56 (tripartite motif containing 56)
- RHOG (ras homolog family member G)
- PLCB3 (phospholipase C beta 3)
- STUB1 (STIP1 homology and U-box containing protein 1)
- NAXE (NAD(P)HX epimerase)
- PPDPF (pancreatic progenitor cell differentiation and proliferation factor)

Decreased expression (1):
DDX18

Set: BD-70-PH02_1uM
Dose=1uM (Novartis)
